Organism: Homo sapiens
Source: Enrichr library Microbe Perturbations from GEO
Set type: genes differentially expressed after infection
Resource: http://www.ncbi.nlm.nih.gov/geo/

Up-regulated or higher (299):
IFITM3, PARP12, LOC100288985, TNFSF10, C21orf91, GBP3, CFH, LINC00323, EXOC8, NOC3L, PSPH, KISS1R, TNFRSF1B, SNHG6, IFIT2, LOC100505971, GUSBP15, PCK2, PSMB8, FABP5, IGSF6, PYGL, GBP2, ARL16, RBM3,
TCF7L2, HILPDA, TMEM235, HLA-J, IFI44L, PODXL, TMEM140, ANKRD36, ILF3-DT, MAFF, AGTRAP, POLR2G, CD99, HLA-E, SHISA5, F11R, NUBPL, TRIM59, LY75, LINC00623, CT45A3, RNASEH1, HAMP, LIMK2, DGKH,
TYMP, GPR146, PLAAT4, TSPAN15, RNASE2, CLMP, TMEM144, PMS2P9, LOC100272216, PSMB9, IFITM2, ENTREP1, KLF10, CFI, PPP1R14A, HLA-DRA, OPALIN, LDLRAP1, ABCA3, LOC100505937, DTNA, DNAAF10, SLC16A6, EPCAM, ANGPT2,
PAAF1, EXOC3-AS1, PTPN13, CDH5, MIR663AHG, TPST1, CRISPLD1, CARNS1, VAMP8, LRRC57, C6orf141, TNFRSF1A, IFI6, EFNA1, ANXA3, MVP, HMOX1, LGALS3, MAGT1, MATN2, DIRAS3, GALNT15, ADIRF, C1QC, SRGN,
ICAM2, AK5, TRAM2-AS1, ACSL5, PTP4A3, CT45A1, XAB2, CHSY1, CTBS, ZNF536, COL4A2, THAP9-AS1, CYBC1, GUSBP3, FAM89A, BHMT2, GNG11, GADD45A, CP, EXOSC8, HLA-DRB5, TRIM22, FCER1G, GIMAP7, DTX3L,
PLAAT3, CYP1B1, CAPN3, CNN3, GLRX, IGHG2, RTEL1, GADD45B, PLEKHH1, SERINC5, SETP4, HLA-B, PALM2AKAP2, STAG3L2, TIE1, LMOD1, SYNJ2BP, MICA, ASMTL, LOC100506762, OSMR, CLEC3B, MED29, TIMP1, IL33,
TM4SF1, TAPT1-AS1, EPB41L4A-AS1, GCA, MX1, GPNMB, HMGCR, BTN3A3, CMPK2, PROCR, IFI16, MATN3, GPT2, WWTR1, LAMA5, CCDC77, IRF9, CLDN5, IGFBP4, RPS4Y1, HLA-G, RFTN1, ITGA6, KLHL32, LGALS3BP,
LOC100506935, SIX3-AS1, SERPINA3, PDLIM1, MNDA, NAMPT, TCFL5, BTN3A2, SCARA3, C3, TGFB1I1, C11orf96, HPS5, C1S, LINC00639, PLSCR1, FLJ45482, SLC44A3, LOC100131170, STAT3, IFIT3, FAM177A1, C1R, CDC42EP5, CFHR1,
LOC100134445, CHI3L2, LOC284014, TLR2, HLA-F, XAF1, PLIN3, EMP1, EIF1AY, PLA1A, LOC100507281, ELOVL7, VWF, IFI27, KCNA4, TMBIM1, CHI3L1, PCDHB14, ERMN, GLIPR2, DEPP1, PARP9, YBX3, HLA-DQA1, SQOR,
TAP1, ADGRL4, SERPING1, COL18A1, TGFBR3, ENOX1, BIRC7, IFIT1, BST2, RNASE4, MOG, IRF7, SCIN, VAMP5, ADM, CCL2, LINC00844, ZNF217, NUPR1, ISG15, MT-ND6, SLC16A4, ARRDC3, FCGR3B, SLC16A1,
ANGPTL4, SECTM1, PLSCR4, RSAD2, SLC35E3, NMI, ELL2, APLNR, F3, APOLD1, ALYREF, LINC01094, ANKRD20A2P, LY96, VCAM1, NXN, CEBPD, DSP, SRARP, CELA2A, COL4A1, RHPN2, STAT1, ZNF808, GBP1,
SLC43A2, RGS1, CYB5R2, HLA-C, SLC2A3, MGC16275, LOC100508342, CLCA4, DDX60, STC1, CRIM1, IFI35, PECAM1, SLC2A14, EGR3, PRSS35, LOC100288617, SLC7A5, PFKFB3, HLA-A, HERC5, MAPK1IP1L, IFITM1, PDK1

Down-regulated or lower (300):
ADORA2A, ALDOC, ANKRD34C, ANLN, ANO3, ARHGEF26-AS1, ASPHD2, ATP1A2, ATP1B1, ATP2B1, ATP5MK, ATP6V1B2, BASP1, BCL11B, BEX4, BLCAP, BSCL2, BTBD2, C1QTNF4, C4BPB, CA12, CA2, CABLES1, CACNA2D3, CALB1,
CAMK1D, CAMK2B, CAMK4, CAP2, CARTPT, CD302, CDH10, CDH13, CDK2AP1, CLK1, CLSTN1, CNDP1, CNKSR2, CNTN1, COL5A3, COPG2IT1, COX6C, COX7A2, CPE, CPLX1, CRB1, CRLF1, CRYBB2, CSDC2, CSF1R,
CSPG5, CST3, CTNNA2, CX3CL1, CXCL14, CYP46A1, DACH1, DDIT4, DDN, DKK1, DNAJB6, DPY19L3, DRD1, DUSP14, DYNLL1, EDNRB, EEF1A2, EIF2AK1, ELMOD1, ENHO, ENTREP2, EPHB6, ESRRG, ETNPPL, EYA1,
FABP7, FAM149A, FAM171B, FAT1, FBXL16, FGF13, FOXG1, GABRA1, GABRA4, GABRG1, GAREM2, GDF10, GHITM, GJA1, GJB6, GNAL, GNG13, GPM6A, GPM6B, GPR158, GPR17, GPR88, GRIA2, GUCY1A1, GUCY1A2,
HABP2, HACD3, HLF, HNRNPU, HOMER1, HPCA, HS3ST2, HSD17B6, HSP90AB1, HSPA4L, HSPA6, HSPE1, HSPH1, HTRA1, IL17D, INA, INSYN1, IVNS1ABP, JAKMIP1, JPH4, KBTBD8, KCNA1, KCNAB1, KCNJ10, KCNN2,
KLHL13, KLKB1, KLRC1, KRT222, LAMP5, LGI1, LHX2, LINC00622, LOC100286909, LOC100288939, LOC100289336, LOC100506974, LOC100507455, LOC100510507, LOC101927523, LONRF2, LPL, LRP4, LRRC10B, LRRC4, LRRK2, LRRN1, LRRTM2, LUZP6, LYPD1,
MAP2, MAP7D2, MAST3, MEG8, MEIS2, MLC1, MLLT11, MMD, MN1, MOAP1, MOXD1, MPPED2, MRC1, MRPS6, MYBPC1, NAP1L2, NAP1L3, NCEH1, NDUFS3, NEFH, NETO2, NGEF, NPTN, NPTX2, NPY,
NRGN, NSG2, NTN4, NYAP1, OAZ1, OCIAD2, OLFM2, OLIG1, OLIG2, PCP4, PCP4L1, PDE10A, PDE2A, PDE8B, PDP1, PDYN, PEG3, PENK, PFN2, PGA3, PHYHIPL, PI4KA, PLA2G5, PLK2, PLPP3,
PLPPR4, PMEPA1, POU3F2, PP14571, PPP1R1A, PPP1R1B, PPP1R3C, PPP3CA, PRKAR2B, PRKCB, PSD2, PSMD12, PTPRZ1, PUS7, PVALB, PYGM, RAB3A, RANBP3L, RASD2, RASGRP1, REEP1, RERG, RFK, RGS2, RGS4,
RGS5, RGS9, RIDA, RPH3A, RSPH1, RYR2, SCG2, SCG5, SCN3B, SCN4B, SCRG1, SDC4, SEPTIN3, SGCE, SH3GL2, SHISA6, SIDT1, SLC12A5, SLC18B1, SLC1A2, SLC24A3, SLC25A18, SLC25A23, SLC25A33, SLC25A5,
SLC38A2, SLC39A11, SLC47A2, SLC6A1, SLC7A10, SLITRK2, SLITRK5, SMOC1, SNAP25, SNAP91, SNRNP25, SOD1, SOWAHA, SOX1-OT, SPRED1, SPTSSB, SRPX, STIMATE, STMN2, STRIP2, SUSD5, SV2C, SYBU, SYNDIG1L, SYNGR3,
SYNPR, SYT1, TAC1, TAFA2, TAGLN3, THY1, TMEM100, TMEM158, TMEM35A, TRIL, TSHZ1, TSPAN13, TSPAN7, TSPYL4, TUNAR, UBC, UQCRH, UQCRQ, VCAN, WASIR1, WDR47, WIF1, XIST, YWHAG, ZBBX

Set: Human immunodeficiency virus_human_basal ganglia_GDS4358_microbe:136
Study: GDS4358
